Organism: Homo sapiens
Source: CM4AI KOLF21J CRISPRi Gene Perturbation Atlas, Harmonizome

Up-regulated genes (224):
ABCC9, ACTRT1, ADGRG3, AIMP2, AJAP1, AKAP14, AKR1C2, ALOX5, ALPK2, ANGPTL6, ANKK1, ANKRD55, APOBEC3H, APOL1, ARHGEF38, ARSH, ASPDH, ATP8B2, BSND, C10orf105, C10orf53, CAMK2B, CASQ2, CBLN3, CBY2,
CCDC17, CCDC170, CD177, CD27, CD28, CD68, CFAP276, CFHR3, CIB3, CIMAP1B, CLDN16, CLEC18A, COX6A2, CRYBB2, CRYGN, CRYL1, CSF2RB, CTDSP2, CTTNBP2NL, CUL3, CXCL14, CXCL16, DCLRE1B, DDR1, DDX53,
DEPP1, DES, DIP2C, DMP1, DMTN, DR1, EDN3, ERVFRD-1, F2RL2, FAF1, FAM216B, FAM234A, FAM53A, FBP1, FCMR, FCN3, FECH, FGD5, FPR2, FUS, GLDN, GOLGA8N, GPR12, GPR17, GPRC5A,
GREM1, GRIA1, GRID2, GSTA1, GSTT4, GTSF1, HBA2, HDAC5, HLA-DPA1, IBSP, IHO1, IL17F, IQCN, IRF8, ISLR, KCNJ5, KL, KLHL38, KLK14, KLK4, LANCL3, LCN9, LHX5, LMO1, LOC124900192,
LRG1, LRIT3, LRRC24, LRRC70, LY6H, LY96, MAGEA9B, MAGEB17, MAMLD1, MAP1LC3C, MCL1, MICA, MICU2, MILR1, MISP3, MLC1, MNX1, MPO, MS4A13, MTNR1B, MUSK, MYH7B, MYRF, NABP2, NANOS3,
NAPSA, NCKAP1L, NEUROD2, NFAM1, NFATC3, NIPAL4, NR0B1, NSUN7, NUP98, OR1C1, OR52H1, OR6B1, OTOA, PARP3, PAX3, PGAM4, PGC, PIGR, PITX3, PKN3, PLA2G4E, PNLIPRP3, POU2AF1, POU3F2, POU4F1,
PRB4, PRR20G, PRR4, PRRT1B, PRSS55, PTP4A1, PTPN7, PTPRH, RAB6D, RALGPS2, RAPGEF2, RASAL3, RAX, RFPL1, RGPD4, RHCE, RIN1, ROPN1L, SACK1A, SACK1D, SCGB1A1, SDK1, SDK2, SEC24A, SERPINA11,
SERPINE1, SETD6, SHC1, SHLD2, SHROOM1, SLA, SLC22A11, SLC25A41, SLC25A42, SLC25A45, SLC2A7, SLC9A5, SLCO2B1, SNX25, SOX14, SPATA9, SPEGNB, SPMIP1, SSTR5, ST6GALNAC2, STAB1, SUMF1, SYCP2L, TAFA4, TARP,
TAS2R46, TBC1D10C, TBX10, TEX12, TEX29, TFDP2, TMIGD2, TNR, TRAF3IP3, TRIM50, TRIM60, UBE2J1, UNC13C, UNC45B, UST, VEGFB, WNT10B, WT1, ZC3H12D, ZCCHC12, ZNF614, ZNF705B, ZNF71, ZNF99

Silenced gene: TXNDC16
